Organism: Homo sapiens
Source: Enrichr library FANTOM6 lncRNA KD DEGs
Set type: genes differentially expressed after knockdown, knockout, mutation or overexpression of the named gene
Resource: https://fantom.gsc.riken.jp/6/

Down-regulated or lower (12):
- BORA (BORA aurora kinase A activator)
- CDC25C (cell division cycle 25C)
- CDCA3 (cell division cycle associated 3)
- CDKN2C (cyclin dependent kinase inhibitor 2C)
- DLGAP5 (DLG associated protein 5)
- HJURP (Holliday junction recognition protein)
- KIF2C (kinesin family member 2C)
- LIN52 (lin-52 DREAM MuvB core complex component)
- PIMREG (PICALM interacting mitotic regulator)
- TMT1A (thiol methyltransferase 1A)
- TPX2 (TPX2 microtubule nucleation factor)
- ZNF433-AS1 (ZNF433 and ZNF878 antisense RNA 1)

Gene set: CTD-2006C1.2-ASO_G0219665_AD_08-DEGs
